Organism: Homo sapiens
Source: Enrichr library MCF7 Perturbations from GEO
Set type: genes differentially expressed in MCF7 cells after a perturbation
Resource: http://www.ncbi.nlm.nih.gov/geo/

Up-regulated or higher (273):
NDUFB10, RPS5, TMSB10, H2AC13, H2AC8, NOP56, H3C2, CCNE2, RPL21P28, H2AZ1, INSIG1, RPL23A, MPLKIP, LOC101928068, MEPCE, ZBTB8A, H2AC21, WDR75, COX6C, ZNF98, RPS11, RPL41P5, SNORD68, AIMP2, AKAP1,
PFN1P2, LRP8, H2BC4, H4C13, NOLC1, RNA18S5, H2BC9, H1-2, H2BC12L, CCND1, PDCD5, MCM3, CTPS1, RPS18, ATP5MK, H4C1, HMGCS1, PPA1, FAM111B, USP22, RPL27, PTMA, CCT2, DHCR24, TFF1,
FAM110C, ZBTB49, RPN1, RPL24, TRA2B, BPTF, PCNA, RPL30, SLC3A2, RPS27, CYP1B1, RPS26, HOXC12, CBLN4, H3C7, H2BC7, ATP5MC3, NOP16, CLEC4GP1, LDLR, HNRNPAB, H2AC12, IER3, KPNB1, H3P6,
WDR43, FAM53A, TMEM178A, H2BC20P, SLC26A2, PIM3, RPL7, RPS14P3, RPSA, CALR, MCM4, H4C15, SLC7A5, RPL7A, GSPT1, RPSAP19, DKC1, ATP5F1E, DMRTA2, FOXL2, SET, RPS17, SNORD32A, NIP7, DKK1,
SEMA3C, DDX21, SOCS2, DDX20, CD59, IMP3, RPL18A, ZNF530, ATP1B1, RPS2, H2BC6, RPL31, XPNPEP2, RPL15, DHCR7, HMGCR, EMX2, H2AC7, H2BC14, STOM, RPL13A, H2BC10, H3C11, ITPRID2, RPL39,
HEATR6, H3C12, RPS3, HNRNPF, TRIM33, S100A11, RIOX1, TMEM97, FGF18, NUCLEOLIN, SSR1, RPL23AP82, H2BC11, UQCRQ, RPLP2, KRTAP19-5, RBM3, MANF, NFE2L2, FABP5P3, KICS2, RAMP1, RPS20, RPLP1, ATAD2,
EIF4EBP2, MCM6, NRP1, PRDX4, SYNCRIP, RPS29, RRM2, SFPQ, MYL6, SNORD33, AMD1, SPTSSA, MRPL15, LRRC59, KRT18, COX5B, PSMG1, SNRPD2, H4C5, HSPE1, UNG, RPS9, POLR2G, C3orf70, RN7SL1,
GTPBP4, H2BC8, RPPH1, ADIPOR2, SNORA31, RPS18P9, RPS27A, RPS10, ATP5F1EP2, AFAP1, TXNRD1, PHLDA2, NHP2, BRD2, SOX1, SERF2, TCF24, TNFRSF11B, H4C14, TENT5C, RPL19, TET2, ANP32B, EIF4A1, GLA,
FEN1, BRIP1, SOX2, GMNN, H2AC16, TCAP, H2BP1, RPLP0, KBTBD11, RBM25, SLC7A2, SEMA5B, BRIX1, TRAPPC2L, H4C12, RPL35, SULF2, ART5, UBB, RPS3A, H3C13, FUS, SRSF1, H4C4, PYY,
RPS14, EIF4G2, HSP90AB1, H4C6, ATP5MC1, GFRA1, H2AC6, MSMO1, SLC25A42, CEMIP2, GINS2, SQLE, RPL13, FREM2, H2BC13, ATP5ME, H4C8, RRP1, RPL29, IDI1, RPS19, H4C2, EXO1, SLC39A6, XBP1,
GPR3, GRWD1, SNORA73A, MRPL54, HYOU1, SRSF2, SNORD57, LARP1, RPL36A, PRDX6, RNA28S5, RPL37A, H3C3, RPS6, B3GNT6, RACK1, MED13, RPS21, H4C3, SF1, RDM1, SLC35D3, PABPC3

Down-regulated or lower (327):
MMADHC, CIAO2A, VAMP8, HK1, PRC1, NCOA4, CAPNS1, AP3S2, GPR63, NFASC, LGALS8, BUB1, BAMBI, STK32A, MCCC1, TGFB2, HES1, NDUFB8, SLIRP, GLOD4, EMP2, MIR202, TMEM61, PPT1, SNORA70G,
VPS45, GRAMD1C, CDC23, TES, DLGAP5, SLC2A1, RPL6, NCAPD2, COPA, ERMP1, HNRNPD, MORF4L2, HOXB7, PDCD4, RAD21, DLD, SRSF5, ECH1, ESRP1, RNFT1, LETMD1, PARK7, SCARNA17, GSTM3, PRKAG1,
OVOL2, PNRC1, KNSTRN, CCNB1, TAF9B, WSB1, BCAS2, IDH1, P4HA1, NRBP1, PLEKHB2, RBM12B, ANK3, TMEM14B, RFX5, IGBP1, NDUFS3, PRKACA, MINDY1, MTCH2, YWHAE, MARCHF7, KRT86, GPSM2, RACGAP1,
ARL6IP5, CWC27, HMGN2, CCNB2, AARS2, RAB40B, CTTN, NDUFC1, SP9, TM7SF2, PLRG1, S100A10, HAPLN4, CKAP5, TM9SF3, SMARCA5, DNAJC18, AKR1E2, GABARAPL2, CYLD, KBTBD3, SRPK2, RAP2C, ZRANB2, SLC38A2,
LAPTM4B, ARF4, UBA5, CLPX, LITAF, ENO1, ARHGAP12, AURKA, LDHA, BTG1, SRP9, NHERF1, APMAP, MPZL2, SUGP2, HSPB1, PRDX3, PFKFB3, NCBP2, KRT80, C11orf58, PRR13, MRPL51, PAIP2, NUP43,
PCYOX1, MYOF, ZNG1E, APPBP2, AHCYL1, PRR11, DCTN5, U2SURP, CLDN4, TARDBP, TMEM218, PTTG1, IVD, KDM5B, MKRN1, NMD3, TSPY3, NET1, CTNND1, PLK2, BCL6, MYC, MTPN, SPPL2A, TRIAP1,
HNRNPM, NGLY1, PLK1, COMT, INTS8, PPP1CB, EPRS1, RNU5D-1, FXR1, SLC35A1, IER2, TMED8, G6PD, MIR21, DDX1, DDX17, APEX1, SARS1, NCOA3, ANP32E, APLP2, GUCD1, PHF6, SSR2, TXNIP,
YME1L1, ACBD3, CXXC5, CTNNB1, RPL8, GSX2, ZNF160, NONO, CAP1, XPO1, RNF5, TP53, COXFA4, KRT8, GNPAT, SERINC1, H19, TOP2A, KRT81, TBCK, COPB2, HNRNPH1, COPS6, BBX, MLF2,
NEUROD2, ATP6V1C1, IL20, TCP1, SKOR1, N4BP2L2, MARCKSL1, ACSS3, HNRNPA3, DBP, TBC1D12, PGK1, UBE2H, PDIA6, CEBPA, CLEC3B, TOB1, ARF3, NGF, PSMD5, HNRNPH2, C6orf62, ACTG1, PGRMC1, AARS1,
TMEM59, LSM14A, COX7A2L, RMND5B, PCMTD2, NDNF, FOXD4L4, PSMA4, CBY1, ATP5PD, TMX2, COG5, PNISR, SLC38A1, MACC1, STK26, UBE2C, VANGL1, GOLPH3L, HBP1, ELF1, TM7SF3, CRIPT, YPEL5, BSG,
DPY30, YIPF4, ASNS, ARV1, NUDT21, STX16, ARRDC3, TCEAL1, RAB1A, DARS1, CFL1, NDUFAF7, SLC29A3, KDM3A, CHMP1B, SNORD58B, ASPM, EEIG2, GLT1D1, FOS, NARS1, GLUD1, NBPF1, SELENOF, NAGK,
KCNC2, PMPCB, BNIP3L, TSC22D3, PNRC2, IK, CDC25C, CETN2, BPNT1, CLDN12, DAD1, AQP3, IGFBP5, APP, UBA3, RAB5A, H1-0, ZDHHC7, ANKIB1, COPB1, ARLN, RNF5P1, WFDC1, ISCU, NBPF20,
DCUN1D5, TMBIM6, RAB29, RAB27B, TPX2, PPP4R3B, CERS2, ALDOA, ACE, SGCB, PARD6B, RPS4X, ID3, PSAP, ITM2B, FUBP1, RRAS, SKA2, ARL6IP1, COPG1, EMC2, HNRNPH3, ACTR2, PPP1CC, MPPED1,
OXA1L, HIC2

Gene set: prolactin GSE37781 mcf7:278
Study: GSE37781
